iodixanol-3362
Homo sapiens, Harmonizome dataset CMAP Signatures of Differentially Expressed Genes for Small Molecules

Set type: small molecule perturbation
Association: gene-small molecule associations by differential expression of gene following small molecule perturbation
Measurement: gene expression by microarray

Increased expression (99):
ARHGAP44 ITGA3 CFHR4 NF1 GABRG2 PLEKHS1 STAB2 KCNMA1 CORT PDE10A SAFB2 OMG ING1 CFLAR TNFRSF4 TMEM176A CRYBB2P1 MYCNOS ZNF532 HOXA10 BCAM MINAR1 SAMD9 FABP3 NPRL2
ZSCAN18 SEMA7A SPAG8 ATG3 MRTFA PRKCI FKRP HNRNPM RNF125 TRIO RBFOX1 ZNF117 GRM6 TET3 MUC5AC EDA PDHA2 PIP ACKR5 KCNK10 KIR2DS1 EPYC SKAP1 PRSS53 TSC22D2
GTF2A1 MICAL2 RIMS2 CD70 GPR135 PMEL APOD SFI1 WSB1 PICK1 FAM66D COL11A2 EXOSC1 GABRG3 CERS4 IRS4 ARID3B COA1 ZC3H7B DEF6 MST1L PKNOX1 TTLL5 DHX35 ARPIN
RNASE2 LRRFIP1 ARHGAP26 CDH6 TAGLN3 ADORA1 NUP188 GASK1B JUN CHRNB2 CD3D ACOX2 CD2 FZR1 HS3ST2 KRT20 ZNF646 SLC9A7 MSR1 PRB1 GDPD2 IL1B LIMK2 RAB6B

Decreased expression (98):
A4GALT ACTN4 APLP1 APOC4 ASH1L B3GNT4 BAHCC1 BET1L BTBD8 C10orf95 C1orf56 C6orf47 CAMK1 CBX7 CCDC121 CCDC71 CGA CRTAP CYP4F12 DCBLD2 DGAT1 DNAJC24 DYSF ENO3 ERN2
FAN1 FBXL2 FBXO2 FSCN1 GARRE1 GCNT2 GEMIN8 GFI1 GK3 GPR157 GRAMD1C HMOX1 HOXA4 HROB HTR1E INO80D KANSL1L LHX1 LOC257152 MALL MAP3K8 MEIS2 MICOS10P1 MINDY3 MPP3
MTA2 MTMR6 MYOZ3 N4BP3 NDRG4 NFKBIE NIPAL2 NPM3 PDE12 PEX26 PITPNM1 PLCD1 PLCG2 PMCH POM121 PPP2R3B RAB3A RNF121 RPUSD2 SALL2 SAYSD1 SFT2D2 SGCG SH3TC1 SLC47A1
SLC67A1-AS SOX3 STARD3 SYNC TCHH TCTN2 TH THNSL2 TM6SF1 TMEM212 TONSL TPK1 TRAPPC14 UPP1 USB1 VLDLR WDR62 ZFHX2 ZNF227 ZNF34 ZNF358 ZNF432 ZNF770
